BRD-K82746043_ABT-263_HA1E_24.0_h_10.0_um
Homo sapiens, Harmonizome dataset LINCS L1000 CMAP Signatures of Differentially Expressed Genes for Small Molecules

Set type: small molecule perturbation
Association: gene-small molecule associations by differential expression of gene following small molecule perturbation
Measurement: gene expression by L1000 assay

Increased expression (42):
- TMEM158 (transmembrane protein 158)
- C1QA (complement C1q A chain)
- ADGRF5 (adhesion G protein-coupled receptor F5)
- CD24 (CD24 molecule)
- C1QB (complement C1q B chain)
- CLIC5 (CLIC family member 5)
- FOXO1 (forkhead box O1)
- RNF125 (ring finger protein 125)
- PTPRN2 (protein tyrosine phosphatase receptor type N2)
- MT1F (metallothionein 1F)
- LPAR6 (lysophosphatidic acid receptor 6)
- MMP7 (matrix metallopeptidase 7)
- GJA1 (gap junction protein alpha 1)
- CD200 (CD200 molecule)
- PLN (phospholamban)
- PRUNE2 (prune homolog 2 with BCH domain)
- INHBB (inhibin subunit beta B)
- SLC27A3 (solute carrier family 27 member 3)
- 1060P11.3
- PARM1 (prostate androgen-regulated mucin-like protein 1)
- TRD (T cell receptor delta locus)
- CXCL9 (C-X-C motif chemokine ligand 9)
- HLA-DMB (major histocompatibility complex, class II, DM beta)
- DUSP4 (dual specificity phosphatase 4)
- NT5E (5'-nucleotidase ecto)
- A2M (alpha-2-macroglobulin)
- H2BC5 (H2B clustered histone 5)
- RTN1 (reticulon 1)
- FCGBP (Fc gamma binding protein)
- TACC2 (transforming acidic coiled-coil containing protein 2)
- SGK1 (serum/glucocorticoid regulated kinase 1)
- TRDV3 (T cell receptor delta variable 3)
- PON2 (paraoxonase 2)
- NELL2 (neural EGFL like 2)
- RNASE6 (ribonuclease A family member 6)
- CKB (creatine kinase B)
- RNASE1 (ribonuclease A family member 1, pancreatic)
- PPP1R16B (protein phosphatase 1 regulatory subunit 16B)
- NEBL (nebulette)
- RAP1GAP (RAP1 GTPase activating protein)
- KRT81 (keratin 81)
- IPO13 (importin 13)

Decreased expression (21):
ADH5, ECI2, ADD3, NCBP2, EFHD1, LAGE3, HLTF, SNHG32, NREP, ACKR3, EFEMP1, DMD, NAV3, WNT5A, BST2, GSTM3, COL4A5, ERAP2, PLAC8, CRIP1, PDZK1
